Organism: Homo sapiens
Source: Enrichr library LINCS L1000 Chem Pert
Set type: genes differentially expressed after treatment with a drug or compound
Resource: https://clue.io/

Up-regulated or higher (10):
- ATAD2 (ATPase family AAA domain containing 2)
- CASP6 (caspase 6)
- CD93 (CD93 molecule)
- CEP104 (centrosomal protein 104)
- CRB1 (crumbs cell polarity complex component 1)
- HCG4B (HLA complex group 4B)
- LINC00472 (long independently transcribed non-coding RNA 472)
- NRG1 (neuregulin 1)
- NYX (nyctalopin)
- VCAM1 (vascular cell adhesion molecule 1)

Down-regulated or lower (29):
- ACSBG1 (acyl-CoA synthetase bubblegum family member 1)
- ACTG1 (actin gamma 1)
- ADAR (adenosine deaminase RNA specific)
- ALDH7A1 (aldehyde dehydrogenase 7 family member A1)
- APOC1 (apolipoprotein C1)
- ARHGEF18 (Rho/Rac guanine nucleotide exchange factor 18)
- ATP1B1 (ATPase Na+/K+ transporting subunit beta 1)
- ATP6V0A1 (ATPase H+ transporting V0 subunit a1)
- BGN (biglycan)
- BTD (biotinidase)
- CCL18 (C-C motif chemokine ligand 18)
- CD320 (CD320 molecule)
- CFAP68 (cilia and flagella associated protein 68)
- CFLAR (CASP8 and FADD like apoptosis regulator)
- CHEK1 (checkpoint kinase 1)
- COMMD8 (COMM domain containing 8)
- DAPK2 (death associated protein kinase 2)
- DTX2 (deltex E3 ubiquitin ligase 2)
- FERMT2 (FERM domain containing kindlin 2)
- GNPDA1 (glucosamine-6-phosphate deaminase 1)
- IL21R (interleukin 21 receptor)
- ITCH (itchy E3 ubiquitin protein ligase)
- KLHL9 (kelch like family member 9)
- LINC00574 (long independently transcribed non-coding RNA 574)
- MRPS16 (mitochondrial ribosomal protein S16)
- PEX11A (peroxisomal biogenesis factor 11 alpha)
- PIN1 (peptidylprolyl cis/trans isomerase, NIMA-interacting 1)
- PWP1 (PWP1 homolog, endonuclein)
- ZNF329 (zinc finger protein 329)

Gene list: CPC020 PC3 24H-BRD-K32737443-10.0
